# TMEM191B

Organism: Homo sapiens
Source: Harmonizome dataset CM4AI KOLF21J CRISPRi Gene Perturbation Atlas
Set type: gene perturbation
Association: gene-gene perturbation associations by differential expression of gene A following perturbation of gene B
Measurement: gene expression by RNA-seq

transmembrane protein 191B (NCBI Entrez Gene Database, 728229)

Increased expression (269):
TNS4, ATP1A4, IFIT1B, LYG2, BTNL9, ACTL8, CTSO, PVRIG, OPN1SW, PLGLB1, HCRTR1, DKK2, AIPL1, CSNK2A3, SAXO5, MYT1L, KLK14, C17orf114, ARC, TTC29, ARSH, TMIGD3, AADACL4, DPRX, C12orf42,
FAM43B, SPDYE4, APLN, OSGIN1, MUSK, GABRA2, PRR22, RNF17, SLC6A1, ZNF491, MAGEB10, SLC26A4, KNG1, IGFL3, ASB15, PCDHB6, HRH4, TAL1, ATOH7, AVP, MPL, BMP5, GALR3, GSTT2, PODNL1,
RNF39, LVRN, HIC1, EVPL, MMP28, TBATA, C19orf38, KCNRG, TRPV3, ARSI, PTGER3, PCDH8, GNAT3, MS4A15, GLRA3, S100A5, NPIPA7, TRPV5, LRTM3, NFIX, CES4A, OTOA, GBP6, KRT80, CEACAM8,
SLC2A2, TMPRSS7, XKRX, SPATA22, HTR3E, PHF24, CCDC163, AJM1, CIMIP4, IRF2-DT, SPMIP3, LOC124906010, ACP4, TUBB8B, TEX13D, GARIN6, RNF227, JAML, KASH5, GATA5, MROH5, NKX2-5, LOC107986837, ACTL10, RLBP1,
ATP13A4, ELAVL4, C1orf162, CPED1, SLC22A16, MEP1B, PIGR, PCDHB13, CLDN2, IL31RA, RNF183, DLK2, FRK, STARD6, SAMD11, PGA5, APOBEC4, TPTE, BHLHA9, IL6, C3orf80, TMPRSS11F, CFAP53, SCN3A, RNF112,
ZNF703, NLRC3, AQP6, CYP2C18, HHATL, CAMK2A, PRM1, ADAM7, SLC11A1, CDC5L, GFI1B, CCDC154, ACKR3, ABHD2, NTSR1, PRSS55, FOSB, CIDEA, GNG8, GABRD, PMP2, PCDHGB5, CD52, C16orf78, NPHS2,
SLC25A31, TYR, TSPAN19, NAT2, SERPINB8, OTP, ZPBP, ZNF831, GOLGA8N, RAD9B, CDH22, CTSF, GSTA1, TCP11X2, RANBP3L, EMP1, BAHCC1, P2RY13, KLK15, NTF4, ZNF596, FSHR, FGR, ITGAL, FITM1,
CHAT, TMPRSS13, PPP1R3G, SHISA3, IL33, TNMD, SERPINC1, VWC2L, PAX9, NRGN, MS4A12, FXYD3, SAXO2, NRSN1, PRSS21, EXOC1, FAM9C, CCDC166, GLT6D1, PXT1, NOS2, CYP20A1, MYLK4, SETD3, PGM5,
FEZ2, ADAMTS3, LRRC58, ATOSB, GPC6, DHRS7B, TMEM184A, MRPL53, ACSS3, PEAK1, STPG4, SEMA3C, USP35, PRSS27, FBLN1, GYPE, NAMPT, MUC6, PPP2R2A, TASOR, TBCK, TMPRSS9, SHF, RUSF1, ART3,
MSRB3, IGBP1, NPNT, CYFIP2, XYLT2, PGD, SIAH2, STON2, PHC1, ANKRD49, FBXO25, BST1, MTFR1, NOCT, PRSS8, ACP7, MIXL1, ZNF763, JPH2, CA3, PKLR, ASB16, SERPINF2, HIRIP3, TMX1,
FSTL3, PCDHA11, SOWAHD, EMD, RBBP5, C11orf98, NDUFAF5, IFNAR1, SGSM2, DTWD2, PPP2R3C, ROBO2, MAFG, ZYX, CNOT6L, NAGLU, TRIQK, CDC45, NOVA1

Decreased expression (135):
ZSCAN31, KMT5C, SHTN1, EXO5, TTC6, KIAA0319, ATP5MJ, CYC1, TECPR1, GP6, ZXDB, INAFM1, C3orf49, HRK, SPATA32, ODAD1, AQP7, GRM6, TNFRSF11A, OPRK1, CLEC6A, NBPF15, NBPF14, BOLL, CASS4,
TMPRSS5, KLF1, MMP19, H3C13, NPPC, STKLD1, WNT4, SLC6A18, KLHL31, STAR, PLIN4, TUBA8, PARP3, ENTPD3, LMO1, EPHA10, UNC50, SUZ12, EIF2D, RBFOX2, SCHIP1, BEGAIN, COL8A2, FJX1, RELB,
MARCHF1, ZSWIM9, PRKCA, ZGRF1, COX15, RNASET2, H2BC26, RAB37, FAT2, C2, SP140L, ZNF227, PYROXD1, MAP1B, C8orf34, DPF3, AP3M2, RIGI, CDKL1, ALG9, WASHC4, FNIP1, SLC2A12, SF3B5, SUPT5H,
SEC61A1, ITPK1, TRABD2A, MELTF, SHISA2, ACSS2, DCXR, RNF181, SPC25, ZDHHC8, MIER3, VPS4A, KIN, PRKAB1, TMEM102, MKX, DOK1, GOLGA6L9, GRINA, VPS13D, HBEGF, UGT3A1, NFIC, VMA22, BBOF1,
PNMA3, APH1B, GRAMD2B, MLLT6, CHST7, FBXO38, VIPR2, LUC7L3, TRPM7, CPSF3, CDH24, CCDC88A, HLA-DPB1, NEDD1, WDR48, DCUN1D4, FBXW2, CAD, ITPR3, CCDC93, EXTL2, CD72, SKP1, NBEAL1, USP25,
OAZ2, C12orf60, UBALD2, PKDCC, MED4, CGN, NOC3L, MRPL27, CSNK1G3, HNRNPH3
